Gene list: Methotrexate-0.3 mg/kg in Corn Oil-Rat-Liver-3d
Species: Rattus norvegicus
Database: Enrichr library DrugMatrix
Set type: genes differentially expressed in rat or human cells and tissues after a compound
Resource: https://ntp.niehs.nih.gov/drugmatrix/

Up-regulated or higher (344):
Cyb5a, Tspan31, Nupr1, Prdx4, Acaa2, Pld2, Pdia3, Pfdn1, Apoa1, Gsta2, Hsd3b7, Asgr1, Pdia4, Slpi, Mrps35, Slc22a7, Cdo1, Bsg, Psmb3, Pfdn5, Cd302, Kynu, Ugdh, Mrps33, Ccdc126,
Map2k5, Rps8, Stac3, Gch1, Khk, Gamt, Glyatl2, Cisd1, Fmc1, Psmb2, Katnbl1, Pold4, Nme2, SULT1C1, Mrps16, Eif4e, Uqcc2, Tmem256, Etfb, Gstm1, Gsta3, Serpina3m, Shmt2, Timm23, Samm50, Ndufs6,
Amfr, Creld2, Cfi, Vps29, Bckdhb, Pemt, Srsf5, Selenow, Nr1h3, Sod1, Nipsnap1, Mrpl32, Cpt1a, Cyp2a2, Ndufb11, Timm13, Decr1, Selenop, Asic3, Eef1b2, Ldha, Adhfe1, Eif2s2, Acadm, Psmb7,
Ldhal1, Sar1b, B3gnt7, Lage3, Fetub, Fam162a, Tsc22d1, Baat, Mcee, Vmp1, Akr1a1, Slc37a4, Timm21, Serf2, Tmt1a, Psph, Fbxw5, Nedd8, Psma6, Ttn, Bri3, Lrp11, Mrps11, Ces1c, Tm9sf2,
Atp5mf, Erp29, Itih3, Pmvk, Sult1b1, Dio1, Uqcrh, Chordc1, Chchd3, Akt1, Serp1, Rpl35a, Timm8a1, Cmpk1, Ppcs, Gadd45gip1, Gemin6, Hp, Rida, Ran, Mrpl17, Cycs, Perp, Prpsap2, Atp5mc1,
Rrp7a, Rps10, Hprt1, Apoe, Tmed2, Ndfip1, Naxd, Rbis, Cth, Ugt2b15, Auh, Mgmt, Lamp1, Arf5, Dctpp1, Serpina10, Atp5f1a, Cyp2c22, Bkgd, Hsbp1, Atp5f1c, Smad5, Trnt1, Adora1, Itih4,
Cdh17, Smim26, Cops9, Cox7a2l, Gars1, Txndc15, Rps20, Aadac, Ndufs2, Ppa1, Vtn, Tuba1b, Rps19, Txnip, Sult2a1, Acp3, Sec11a, Tgoln2, Myd88, Pfkfb1, Prodh1, Mbl1, Cyp2c11, Ndufb8, St3gal6,
Rdh16, Serpina3n, Fabp7, Eif3h, Emc3, Park7, Adi1, Isca2, Gdi2, Ywhag, Hspe1, Gchfr, C17h6orf62-ps1, Cela1, Sub1, Vrk3, Rai14, Xpo1, Cox7b, Akr7a3, Fahd2a, Hao2, Pck1, Churc1, C1qa,
Kdelr2, Mpc1, Smim14, Trir, Ndufa5, Psmc1, Tmub1, Lamtor4, Selenof, Ndufv2, Yipf1, Orm1, Grpel1, LOC679725, Pmpca, Rps5, Mrpl28, Akr1d1, Tmem150a, Crym, HSD3B, Fabp1, Mrpl15, Babam2, Mrps25,
Tmem14c, Gnmt, Dnajc15, Cyp2c6, Sdf2l1, Rpl6, Adtrp, Chpt1, Rnf7, Spp2, Rpsa, Pgrmc1, Upb1, Snrpel1, As3mt, Rdh10, Washc3, Tbca, Sult1a1, Psmb4, Fasn, Ahcy, Hypk, Lamtor2, Tram1,
Ndufaf8, Sec11c, Atp5po, Pccb, Manf, Prdx1, Cr1l, Acadvl, Havcr1, Uox, Cpq, Adra2b, Ccng1, Sdc2, Pxmp2, Mgst1, Dcxr, Nrep, Ndufb7, Pet100, Kcna2, Acta2, Vps51, Ephx1, Tsku,
Ciao2a, Hspa8, Ywhah, Fh, Chmp5, Ndufb5, Psma5, Rps11, Fkbp11, Rpl32, Mat1a, Anapc2, Lypla1, Ghdc, Sod2, Slc22a1, Rps6, Ssr3, Txn1, Naxe, Sult1e1, Mrpl41, Tacr1, Rab5if, Amacr,
Rps7-ps20, Tpt1, Polr2g, Cyp3a18, Hspb8, Rpl23, Prph, Hadh, Cmbl, Rbm8a, Ftcd, Fgb, Tmem126a, Polr2i, Akr1c3, Tmem205, Spon2, Ces1e, Acadl, Pacc1, Tpsb2, Psma2, Smpdl3a, Hikeshi, Suclg1,
Lcat, Haao, Mrpl16, Tor1a, Trappc6a, Bud31, Depp1, Fam98a, Ugp2, LOC302085, Scp2, Timm10, Cyp3a23-3a1, Pbld1, Abat, Ptpn7, Rpl39, Hsd17b10

Down-regulated or lower (256):
Cpd, Rpl10, Hsd17b6, Fmo5, Sat2, Popdc2, F5, Acss2, Mtarc2, Lhpp, Abcb11, Eif3a, Notch2, Fos, Crb3, Cyp1a2, Pcsk7, Ei24, Pdlim5, Serpind1, Mtdh, Sf3b2, Cideb, Col4a1, Retsat,
Kdelr1, Cxxc5, Sumo3, Creg1, Slc6a13, Sgta, Phb2, Znrf1, Ube2b, Mmp2, Ethe1, Ubl3, Eif5, Rps3a, Ca3, Ccl6, Pyroxd2, Slc25a30, Slc22a18, Pklr, Tubb4b, Tat, Nfe2l2, Alcam, Srd5a1,
Ang, Mst1, Ehhadh, Ergic1, Pecr, Cp, Nt5e, Icam2, Cxcl12, Mpnd, Lamp2, Plpp3, Zfhx4, Mtarc1, Cd74, Rbp1, Rbm48, Msl2, Nfib, Ndufb10, Galnt2, Stt3b, Dst, Acly, Ccdc80,
Sert1, Slc27a2, G6pc1, Rad23b, RT1-Da, Psma4, Hnrnpm, Gjb1, Hectd1, Btg2, Myh9, Pon2, Hmga2, Rrbp1, Ntmt1, Acsl1, Rarres2, Gnpnat1, Tent2, Marchf6, Pnrc1, Akr1c14, Trib1, Inpp5b, Helz2,
Acox2, Wbp2, Aspg, Cyp51, Acsl4, Ppp1r3c, Secisbp2l, Ccnt2, Ier2, Osgin1, C1qc, Apoc1, Kmo, Lman1, Pgrmc2, Crat, Pigr, Serping1, Rps17, Atp6v1c1, Smpd1, Unc5a, Prodh2, Glul, Zfp36l1,
Glod5, Fads1, Irf2bpl, Cdc50a, Klf6, Adipor2, Tmed7, Apcs, Ibsp, Egfr, RGD1565157, Ak3, Hrg, Cox5a, Inhbe, Copz1, Med1, Eef2, Tmem176a, Hspa5, Pgam1, Gbe1, Anp32a, Plbd2, Serpina3c,
C2, Abcc2, Atg101, Dpp4, Fgfr2, Atp5mc2, Nsdhl, Avpr1a, Slc25a20, Alb, Adora3, Tdrd7, Cavin3, Srrm2, Clp1, Nme1, C9, Gusb, Dlc1, Clpx, Nudt21, Nf1, Adh1c, Rpl12, Dnajc3,
Pon1, Jpt2, Palm2akap2, Apoa5, Cdh1, Pxmp4, Cul3, Pgap2, Vkorc1, Azgp1, Zbtb7a, Ebp, Clu, Wbp1l, Tpcn1, Nr1h4, Zfp36, Pts, Cdc42, Tor1aip1, Pah, Gda, Sptbn1, Abi1, Jun,
Plg, Comt, LOC100125365, Thnsl2, Arg1, Papss2, Dpys, Cpb2, UGT1A6, Msmo1, Pgap6, Arhgef7, Sc5d, Fads2, Rnase4, Vegfa, Psmd2, Rras2, Ndufs7, Atp2b1, Nsmaf, Cyp2e1, Ppp3ca, Rdh7, Selenoi,
Stat3, RGD1565889, Slc25a25, Pgk1, Nedd4, Unc93b1, Hsd17b2, Il33, Trim28, Aldh3a2, Cnot8, Napa, Cpne3, Canx, Lrp6, Tars1, Fth1, Abcc6, Qki, Klf9, Hmgcs1, Ybx1, Srsf11, Cdip1, CES5,
Nlgn2, Sypl1, Ddx6, C5l1, Zfp513, Id2
